CRCGN011_HEPG2_24H:D03
Homo sapiens, Harmonizome dataset Carcinogenome Chemical Perturbation Carcinogenicity Signatures

n-phenyl-p-phenylenediamine.hcl 9.9 um perturbation at 24 h in HEPG2 (Carcinogenome)

Set type: small molecule perturbation
Association: gene-small molecule perturbation associations by differential expression of gene following small molecule perturbation
Measurement: gene expression by L1000 assay

Increased expression (53):
ABCC5, CXCL2, TAC4, E2F2, MLLT11, UBQLN2, MELK, CDPF1, CARMIL1, INPP4B, NUDT9, PHKG2, HERC6, GRB10, COL11A1, MAP7, CCDC92, ABHD4, TIAM1, SSBP2, TLR4, CCL2, LSR, FASTKD5, RRS1,
HLA-DRA, NOL3, GPATCH8, CHN1, NINJ2, PSMG1, MFAP5, ADRA2A, EVL, IKZF1, DIPK1A, AKT1, CIDEB, XPO6, EPYC, LRRC15, EPS8L3, TRANK1, EEIG1, TIPARP, SCRG1, GCNT1, SNX2, GLRX, MAPK6,
GSTZ1, MFHAS1, MEMO1

Decreased expression (51):
- PPP2R5E (protein phosphatase 2 regulatory subunit B'epsilon)
- ITFG1 (integrin alpha FG-GAP repeat containing 1)
- VAT1 (vesicle amine transport 1)
- ST6GALNAC2 (ST6 N-acetylgalactosaminide alpha-2,6-sialyltransferase 2)
- HERPUD1 (homocysteine inducible ER protein with ubiquitin like domain 1)
- GRWD1 (glutamate rich WD repeat containing 1)
- GNAS (GNAS complex locus)
- RGS2 (regulator of G protein signaling 2)
- CCNB2 (cyclin B2)
- TOR1A (torsin family 1 member A)
- LBR (lamin B receptor)
- DUSP11 (dual specificity phosphatase 11)
- CPSF4 (cleavage and polyadenylation specific factor 4)
- NGRN (neugrin, neurite outgrowth associated)
- MYL9 (myosin light chain 9)
- PRPF4 (pre-mRNA splicing tri-snRNP complex factor PRPF4)
- AZGP1 (alpha-2-glycoprotein 1, zinc-binding)
- ZW10 (zw10 kinetochore protein)
- TCEAL4 (transcription elongation factor A like 4)
- GDF15 (growth differentiation factor 15)
- DHRS7 (dehydrogenase/reductase 7)
- S100A2 (S100 calcium binding protein A2)
- POMGNT1 (protein O-linked mannose N-acetylglucosaminyltransferase 1 (beta 1,2-))
- EXT1 (exostosin glycosyltransferase 1)
- NRIP1 (nuclear receptor interacting protein 1)
- USP6NL (USP6 N-terminal like)
- SNCA (synuclein alpha)
- DNM2 (dynamin 2)
- TRMT2A (tRNA methyltransferase 2A)
- BNIP3L (BCL2 interacting protein 3 like)
- KIF14 (kinesin family member 14)
- IFT46 (intraflagellar transport 46)
- SUPV3L1 (Suv3 like RNA helicase)
- JADE3 (jade family PHD finger 3)
- BDNF (brain derived neurotrophic factor)
- PTPN9 (protein tyrosine phosphatase non-receptor type 9)
- GZMH (granzyme H)
- LMAN1L (lectin, mannose binding 1 like)
- OXR1 (oxidation resistance 1)
- CAB39 (calcium binding protein 39)
- RFPL2 (ret finger protein like 2)
- TSEN2 (tRNA splicing endonuclease subunit 2)
- TNFSF9 (TNF superfamily member 9)
- PCDHGA3 (protocadherin gamma subfamily A, 3)
- PPT2 (palmitoyl-protein thioesterase 2)
- CENPE (centromere protein E)
- KIF18A (kinesin family member 18A)
- DNAJB6 (DnaJ heat shock protein family (Hsp40) member B6)
- ATG7 (autophagy related 7)
- FIS1 (fission, mitochondrial 1)
- UBTD1 (ubiquitin domain containing 1)
